BRD-K28375929
Homo sapiens, Harmonizome dataset LINCS L1000 CMAP Chemical Perturbation Consensus Signatures

Set type: small molecule perturbation
Association: gene-small molecule associations by differential expression of gene following small molecule perturbation
Measurement: gene expression by L1000 assay

Increased expression (208):
SNAP29, SULT4A1, GUK1, ALAS1, AVPR2, ACTN2, ITM2C, DLX2, RMND5A, EXO1, RIOK2, UTP6, ATP6V0C, GALR3, GNMT, AHDC1, NXPH4, CBX4, ST13, ACOT7, CREG1, CACNG1, FKBP1A, EFNB1, KCTD5,
NR5A2, XPNPEP3, SOSTDC1, EMILIN1, ACTN3, LLGL2, GFOD1, SPIB, PPP2R5B, PPFIA3, HPCAL1, SUPT4H1, COL9A3, CDKN1C, NTNG1, SPINK2, CNNM4, ACHE, EDN3, SRPK3, GPC5, SARDH, NOL3, ALDH4A1, NOVA2,
RNF114, KIRREL1, CAB39, CHCHD7, TOR1B, TOB1, HLA-DOA, SS18L1, MAP2K3, SDC3, CDC6, ATP5F1B, GID8, GTF2A1, SLC25A3, ITM2A, GABARAPL2, AOC2, KRT2, GCK, DAP3, FXYD1, TTC1, PRSS3, JPT1,
CDK5, OSBPL2, NTRK1, VGF, SRY, HAND2, CCDC15, NDUFB8, ANGPT4, NDST4, ETS1, MAPKAPK5-AS1, HIF3A, TPMT, SEPTIN6, SMPD3, PPP2R5D, TXNL4B, SLC4A3, HSD11B2, DLK1, UFD1, CDC25C, A1CF, GRHPR,
IFT27, TYROBP, MEP1A, CTSV, SECTM1, MLF1, FZD9, CYP46A1, STAB2, GCG, PIAS1, SH2B3, GABRA2, KHK, TH, PSMA7, ABHD3, POLB, ADAMTS13, TKTL1, SLC26A3, RNF103, MAPK8IP2, OSTF1, PCBP3,
UBB, PSPN, FXYD7, INSL5, KREMEN2, KLK5, CRABP1, LRTM1, NTAN1, ARHGAP25, HAGH, GAD2, DSG1, RPP40, FCN2, ADIPOR1, ADAMTS12, GNAI2, PADI2, PXMP4, ATP6V1E1, MAPKBP1, EPHA5, MAP1LC3B, ARSF,
POLR2L, ABCG5, NOSIP, EPX, SRP14, EML1, AP2S1, ELOVL4, ZNF207, CA7, ZNHIT1, LDB1, MAGT1, USP15, TSPAN7, RAMP1, AGRP, APLP1, CRELD1, SLC31A1, GNG3, RETN, RLBP1, CAPZB, KHDC4,
ARL3, GALNS, OCRL, TEX14, MYH8, ATXN7L3B, HOXA4, TFRC, CALU, PDPN, RAD51C, PTPRH, EMP2, DPEP2, SERPIND1, SDF2, IFT20, CLTCL1, MVB12B, SEC14L5, LY6H, FABP1, AUNIP, RIOK3, RNF11,
TUBA4A, SUCLG1, CPB2, AGXT, GRIN2C, CPA2, AHCY, KLHL18

Decreased expression (232):
RBM6, RMND5B, CTCF, WDR6, BAZ2B, KAT5, ARHGAP1, MAN2C1, NUCKS1, ME3, RABGGTA, GSDME, AP1G2, PLXNB1, KHNYN, C1orf56, RNF220, FHIP2B, SINHCAF, PMF1, CXCL2, ZNF33B, STAT5A, NEIL1, PPL,
SMARCA4, NCBP3, SLC12A8, SLC24A1, CYREN, MTMR2, WDR13, SLC9A8, PKD2, ORAI3, SDR39U1, ZBTB22, LMF1, SHLD2, C14orf93, LTBP2, UCP2, TRIM29, SLC37A1, TRMT1L, SERPINB3, SUGP2, WSB1, KRT17, STATH,
TNFRSF14, PHF11, DNAJC13, S100A2, SCARA3, TRAF1, ZNF318, SGSM2, CHD3, SCAF8, TOPBP1, PDE1A, BHLHE40, NSMAF, WDR18, POMZP3, CTBP1, RBM15B, EOGT, LXN, TLK1, KBTBD4, ZNF334, ADH7, HEATR6,
APPBP2, CPPED1, PATZ1, BHLHE41, POU6F1, TRAF3, WFDC2, PAX8, PTPN6, TSEN2, KATNBL1, STS, POLI, SPART, PHC1, JADE2, CDS2, PAQR4, TTC9, ARAF, WEE1, GATAD1, CRTAP, E2F3, TP53,
DDX54, RBPMS, YJU2, CCN3, NF1, KRAS, EPHA1, KEAP1, ERMAP, LY75, FLOT1, SPRR3, TNFRSF9, CRIM1, AMOTL2, NUDT4, ZHX2, TUBGCP3, ANP32B, AIM2, INTS9, SMC3, FUZ, PAOX, PMPCA,
EFEMP1, TRIM13, CD38, SUPT7L, SARS2, NISCH, IL13, TRPC1, METTL25B, METTL18, CCDC22, TENM4, MUC1, ACVR2B, SUMO3, PPP4R1, PRDM5, DHRS12, WSCD1, SZT2, TASOR, KYNU, NUP62, SMARCD1, ZMYM3,
JRKL, SNUPN, DDB2, TRIP6, HDAC6, IBTK, NKTR, KRT14, DENND4B, SMAD2, KYAT3, LRRC61, RAB27A, SETD6, OGFOD3, SSH3, RNPEP, LCMT2, PTPN9, AP1M2, ZBED1, RASGRP1, ASXL2, EPOR, POU2AF1,
MCM9, GEMIN8, RERGL, IL15RA, SERPINB1, ORC2, RUFY1, GMPR2, GTF3C2, KAT7, SSRP1, PEX10, PKP4, CEP68, TLCD3A, SERPINB4, LINC01565, TNIK, APBA3, TCF3, BICRAL, GPX2, ZNF208, CFB, TCEAL4,
IL20RA, SRR, TBL1Y, ACKR3, HMGXB4, MYC, CDH6, FBRS, VPS13C, ZNF236, FBXW4, QSER1, PPP3CC, GALNT7, RGL2, OPA3, TSC1, TBC1D5, BPIFA1, CYTIP, BABAM2, RBMX, GTF2IRD1, PHLPP1, DCUN1D1,
MSRB2, LRCH3, ENTPD4, ERO1A, WTAP, TBC1D16, IGF1R
